CPC015 A549 24H-simvastatin-10.0
Homo sapiens, Enrichr library LINCS L1000 Chem Pert

Set type: genes differentially expressed after treatment with a drug or compound
Resource: https://clue.io/

Up-regulated or higher (50):
CCDC92 DENR TIPARP CAV2 BAZ2A ARPP19 ITGB3 NIPSNAP1 EPHA3 ETAA1 UGDH RAE1 DHRS12 DIAPH1 ARID1A SFN CASP10 APEH UTP25 CACNA1I NNT AK2 IGFBP1 CASKIN2 HNRNPH2
FBXO11 TSPAN3 ESYT1 GAP43 FKBP1A EDEM1 NOS3 EPHB2 BTF3P11 FBXL6 AGL STAMBP MARCKS ABCC3 GPRASP3 APOOL AOX1 TRIM13 GNAI3 FBXO24 KBTBD11 ADRA1A PKP3 CLN5 ADD3

Down-regulated or lower (46):
ZNF783, RASA1, NFIB, ZNHIT6, CHRNA4, ETF1, PDPK1, HTT, ALDH7A1, CPA2, COPE, CYP4A11, GATA2, CAPN10, FAM131B, TGFB2, ASS1, ITPR1, ZNF512B, CHD8, TMEM230, ZNHIT2, IFT81, TSPAN4, TBC1D1,
PIGB, RADX, IDH3G, KCNG1, BCLAF1, XBP1, LHFPL6, SLC5A6, COX7C, BCL2A1, AURKA, ZNF79, APAF1, ZNHIT3, GFI1B, GUCY1A2, NR4A3, WDR83OS, ASAP2, ICE1, APMAP
